CPC017 HT29 6H-kb-r7943 mesylate-10.0
Homo sapiens, Enrichr library LINCS L1000 Chem Pert

Set type: genes differentially expressed after treatment with a drug or compound
Resource: https://clue.io/

Up-regulated or higher (12):
DLGAP4, CBFA2T2, GNAI2, NOTCH1, CFAP45, DSG2, SCP2, ABL1, NAXD, CHRDL1, C6orf62, BATF

Down-regulated or lower (17):
AMDHD2, AP1S2, ATP2B1, AURKA, CRBN, DCAF8, DDX31, DPT, EPS8, FUBP1, HOXB8, NOS3, NPBWR2, PMP22, SYNRG, TAF6, TBC1D1
